HEY2 KO MOUSE GSE6526 CREEDSID GENE 1512 DOWN
Mus musculus (genes given as human orthologs), ChEA3 benchmark signatures

Content: genes that go down after a single transcription factor is knocked out, knocked down or overexpressed (GEO study)

Genes (205):
ACTB, AKAP12, AMD1, ANKRD1, ANKRD50, ANP32B, ANXA8, ARL6IP5, ASNS, ATF3, ATF4, BCAR1, BHLHE40, BLOC1S2, BRD2, BTG2, BUD31, C1QBP, CCN1, CCN2, CCNL1, CCT5, CD44, CDKN1A, CEBPB,
CHAC1, CHST1, CNBP, COL4A1, CRIP1, CSRNP1, CSTB, CTDP1, CXCL1, DDIT3, DDX39A, DDX3X, DNAJA1, DNAJB1, DNAJB4, DUSP1, DUSP4, DUSP5, DUSP6, EEF1A1, EGR1, EGR2, EGR3, EIF1, EIF2S2,
EIF3C, EIF4A1, EIF5, EIF5A, EIF6, EMP1, ENC1, EPHA2, EREG, ERRFI1, F3, FAM107B, FLNC, FOS, FOSB, FOSL1, FOSL2, FSCN1, FST, GADD45G, GARS1, GLRX5, GNL3, H3-3B, HACD1,
HARS1, HBEGF, HK2, HMGA2, HMOX1, HSD17B12, HSP90AA1, HSP90AB1, HSPA1A, HSPA1B, HSPA5, HSPB1, HSPD1, HSPH1, IDI1, IER2, IER3, IER5, IFRD1, IMPDH2, ITPRIPL2, JUN, JUNB, JUND, KLF10,
KLF4, KLF6, KPNB1, KRT19, LGALS1, LGALS3, LRRC59, MAFF, MAFK, MAK16, MALAT1, MAP2K3, MAT2A, MCFD2, MCL1, MIR22HG, MRTO4, MSLN, MT1A, MT2A, MTHFD2, MYC, NARS1, NDUFA1, NDUFA13,
NFIL3, NFKBIZ, NHP2, NME2, NOCT, NOP2, NOP56, NOP58, NR4A1, OLR1, OSGIN1, PALM2AKAP2, PCDH19, PCNA, PGK1, PHC2, PHF5A, PHLDA1, PIEZO1, PIM1, PKP1, PLAUR, PLK2, PMEPA1, PPA1,
PPIB, PPP1R15A, PSAT1, PTGS2, PTP4A1, RANBP1, RARS1, RHOB, RPL14, RPL17, RPL23, RPL23A, RPL26, RPL28, RPL41, RPL8, RPLP2, RPS26, S100A16, S100A4, SAT1, SDC4, SERPINB2, SERPINE1, SERTAD1,
SERTAD2, SGK1, SKIL, SLC2A1, SLC30A4, SLC3A2, SLC7A1, SLC7A5, SOCS3, SOCS5, SPP1, SRM, SRSF5, SWI5, TARS1, TIMM23, TIMP1, TINAGL1, TKT, TNFAIP3, TNFRSF12A, TPT1, TSR1, TUBA4A, TUBB6,
UBA52, UBC, UGDH, UTP4, ZFP36
